Organism: Homo sapiens
Source: Harmonizome dataset Tahoe Therapeutics Tahoe 100M Perturbation Atlas
Set type: drug perturbation
Association: gene-drug perturbation associations by differential expression of gene following drug perturbation
Measurement: gene expression by RNA-seq

Increased expression (100):
VEGFA, MT2A, PTMA, TSC22D1, SRRM2, RPL23, RPS3, LUC7L3, CST3, MLPH, RPL37A, ARRDC3, P4HA1, MYH9, LDHA, SORBS1, RPS6, PADI1, PRRC2C, GBE1, HPCAL1, RPS12, HLA-B, RPS19, RPL9,
HCN1, ARGLU1, TBC1D22A, FAT1, RBM25, TMSB10, FTL, EEF2, DSCAML1, BHLHE40, RPS29, ARHGEF10L, PTPRF, NDRG1, RBCK1, RPL21, SMAD3, SHB, B2M, OARD1, SEC61A1, BRWD3, RPLP2, RPL26, MATR3,
HSP90AA1, PDIA6, DNM2, IFNGR1, RPL7A, ZBTB7A, IFI6, LPCAT1, EPB41L1, EIF4B, PRELID2, RNF149, CYP3A5, DHRS3, NCOR2, SUPT5H, RPL30, ZMIZ1, HYOU1, POLR2A, RNF43, EGFR, CMIP, RPL36, PRPF8,
PNN, KIF16B, ERO1A, EEF1A1, GSK3B, CTTN, ITGB4, ENO2, ABCC3, BCL2L1, RAD51B, APOL2, SREK1, TM4SF1, RACK1, DIAPH1, ANXA4, MYO10, GIGYF2, CSTPP1, ARAP1, SLC37A1, EFHD2, STS, VIM

Decreased expression (100):
LMO7, HSPA5, SPTBN1, EZR, MACC1, MYO1E, EGR1, SQSTM1, MBNL2, FOS, IRF1, TPT1, TMC5, HSP90B1, GCLC, ANXA2, AHI1, PERP, RHOBTB3, EPSTI1, EPS8, PLSCR1, ERN1, SEC31A, CANX,
MORF4L2, STAT3, EXT1, MX2, PARP14, DNAJC15, GAPDH, JUN, UGDH, RAB1A, RIGI, SPATA13, TNFRSF10B, ZBTB20, CHST11, ARL6IP1, ITPKC, HLA-E, PHACTR4, SLC12A2, GOLGB1, MAP7, TJP1, ITGA6, ARIH1,
UBC, YWHAZ, SNTB1, SERINC5, UBL3, ASH1L, SCD, LOC102724023, EIF1, LOC112694756, MX1, BLZF1, SPDYA, ELOF1, GFPT1, ADIPOR2, SYNE2, NFKBIZ, PDIA3, PHF3, ZSWIM6, CYSTM1, HDLBP, UBR1, FOSB,
ATF6, NAALADL2, RAB7A, AHNAK, ATP1B1, NCOA7, ARID4B, FNIP2, SPAG9, BTBD9, ANKRD10, ZC3HAV1, RBM47, SDC4, STAT1, SLC38A2, DUSP10, MCU, C3orf52, CXCL8, ARL5B, ABLIM1, BAIAP2L1, NAMPT, IQGAP1

Gene list: Cilostazol_COLO 205
Cilostazol perturbation in COLO 205 cell line (Tahoe Therapeutics)
